Gene set: Genes Down-Regulated In Expression In Striatum Of 90 D HdhQ111 HD Mice With mGluR5 WT Background GSE50379
Species: Mus musculus
Database: Enrichr library HDSigDB Mouse 2021
Study: GSE50379
Set type: gene signatures collected for Huntington's disease research
Resource: https://www.hdinhd.org/

Genes (30):
- Adgrf5 (adhesion G protein-coupled receptor F5)
- Aim2 (absent in melanoma 2)
- Alad (aminolevulinate, delta-, dehydratase)
- Ccl19 (C-C motif chemokine ligand 19)
- Cdhr1 (cadherin-related family member 1)
- Cryab (crystallin, alpha B)
- Dctn3 (dynactin 3)
- Dnah6 (dynein, axonemal, heavy chain 6)
- Dusp12 (dual specificity phosphatase 12)
- Eapp (E2F-associated phosphoprotein)
- Epm2a (epilepsy, progressive myoclonic epilepsy, type 2 gene alpha)
- Gabra2 (gamma-aminobutyric acid type A receptor subunit alpha 2)
- Gas5 (growth arrest specific 5)
- Hmbs (hydroxymethylbilane synthase)
- Hsd17b7 (hydroxysteroid (17-beta) dehydrogenase 7)
- Invs (inversin)
- Jpt2 (Jupiter microtubule associated homolog 2)
- Lpl (lipoprotein lipase)
- Lta4h (leukotriene A4 hydrolase)
- Lypd1 (Ly6/Plaur domain containing 1)
- Mid1 (midline 1)
- Ocel1 (occludin/ELL domain containing 1)
- Pcdhb13 (protocadherin beta 13)
- Pcdhb19 (protocadherin beta 19)
- Rnase1 (ribonuclease, RNase A family, 1 (pancreatic))
- Rpl26 (ribosomal protein L26)
- Sfrp1 (secreted frizzled-related protein 1)
- Shisa6 (shisa family member 6)
- Sigmar1 (sigma non-opioid intracellular receptor 1)
- Slc15a2 (solute carrier family 15 (H+/peptide transporter), member 2)
